Gene set: CRCGN012_HEPG2_24H:P07
Species: Homo sapiens
Database: Harmonizome dataset Carcinogenome Chemical Perturbation Carcinogenicity Signatures
Description: n-(1-naphthyl)ethylenediamine.2hcl 40.0 um perturbation at 24 h in HEPG2 (Carcinogenome)
Set type: small molecule perturbation
Association: gene-small molecule perturbation associations by differential expression of gene following small molecule perturbation
Measurement: gene expression by L1000 assay

Increased expression (142):
ABHD4 UBE2L6 CLPX RFNG NSDHL TIMP2 ATP11B CIAO3 ELOVL6 HMGCR TRIB3 ALDOC ECH1 STAP2 UBQLN2 TENT4A MTERF3 SOAT2 STXBP1 VAT1 LOC122526780 TCTN1 SFTPB MVP ABCC5
CHAC1 IKBKE ALAS1 WDR7 SHC1 ETS1 FDFT1 IPO13 HMGCS1 HERC6 DDX42 MYLK ZNF589 H2BC12 CHEK2 VAV3 E2F2 PLP2 STIMATE RAP1GAP WFS1 CDC45 MEST SNX7 PPARG
SQSTM1 SLC2A6 ARNT2 FUT1 PCK2 SLC27A3 TXNRD1 KIAA0930 DNMT3A H2BC21 PGAP4 PTK2 LPGAT1 PLA2G4C MMP2 STX4 ZFP36 CASP10 TMEM97 SCD DNAJB2 CHN1 CHMP6 TRIM2 PLA2G4A
UGDH MAP7 IFNAR1 GPER1 AMACR LPAR2 EPN3 NLGN4Y KCTD5 EED PIK3CA NVL KCNK1 PPP1R13B ABCD1 CARMIL1 CREG1 TMEM109 TNFRSF21 PCYT2 ETFB GADD45A PRELP CCDC92 TPSG1
PGRMC1 STX3 ADGRG1 PHGDH FZD1 MMP27 PPP1R14D MTM1 KLHDC2 TLR4 TRAPPC6A CEP72 SMIM40 PSG2 FILIP1L TEX10 OAS3 MINDY1 LMBR1 HMOX1 PLA2G2F PYGB ADAM15 NIT1 FGFR2
SLC6A9 PRDM14 CEACAM5 AMDHD2 SREBF2 APOL3 SQLE TEX2 LRRC31 GRK3 TECPR2 CRYBG1 TFAP2A ANXA4 HTRA1 DCLK1 RRAGC

Decreased expression (158):
LDHD, CDC20, ZNF586, PLK1, IER3, ZDHHC6, GOLT1B, KDM3A, CDK1, PGAM4, FASTKD5, DNM1L, PCCB, MELK, PSRC1, HERPUD1, MRPS16, CD320, GTF2A2, TCERG1, PSMG1, IARS2, TOP2A, PYCR1, SLC35B1,
RNASE7, HAT1, ADI1, YTHDF1, UBE2C, SUV39H1, CCNA2, ISOC1, BIRC5, DPH2, USP6NL, ITGAE, NCAPD2, SLC25A13, PIK3R4, ZNF134, MYCBP, NUP85, S100A9, COPS7A, MED21, MRPS22, SBNO1, RNPS1, STMN1,
LAGE3, PPP2R3C, LOC128031832, NLRP2B, LSM6, RPS5, RPS12, DHX29, SMC4, AURKA, G3BP1, POLR2I, PRPF4, BNIP3, PLEKHJ1, MRPL42, UBE2S, PPP1CA, BIRC2, POP5, CCNB2, DLGAP5, SNIP1, ATP5MF, SNAPC1,
CAB39, UQCRFS1, AURKB, CCT4, BNIP3L, FGFR4, LSM5, ANAPC15, RPL39, ZMIZ1, TIMM9, RPL21, IL6, OXA1L, RPIA, LIN7A, SNX11, MAP4K4, CCNB1, HLA-DMA, CASC3, MPHOSPH9, RPL23A, GTPBP8, KIF14,
LSM2, DDX46, LBR, RPS6, PGK1, XRCC5, SF1, RPL41, CBLL1, TSEN2, LOC112694756, AKR7A2, PFAS, EAPP, TUBB6, MKRN2, COQ10B, PRR7, RPS23, YKT6, COMMD1, PPP3CB, EXOSC9, GLOD4, CGGBP1,
TM9SF3, RPS17, RPS18, DCP1A, MCTS1, RPS15, SELENOT, EGF, RPS3A, SPDL1, NFIL3, RPL32, CCNF, PCNA, EPB41L2, POLR2G, NTAQ1, EBNA1BP2, MRPL48, ARPC1A, PPP4R3B, ZNF274, PSMD6, GTF3C4, ACOT9,
MRPL12, SRSF3, ALG11, NMD3, BUD31, EEF1A1, GMPPA, CENPA
